ETC-206_RPMI-7951
Homo sapiens, Harmonizome dataset Tahoe Therapeutics Tahoe 100M Perturbation Atlas

ETC-206 perturbation in RPMI-7951 cell line (Tahoe Therapeutics)

Set type: drug perturbation
Association: gene-drug perturbation associations by differential expression of gene following drug perturbation
Measurement: gene expression by RNA-seq

Increased expression (100):
- STC1 (stanniocalcin 1)
- PALM2AKAP2 (PALM2 and AKAP2 fusion)
- PARP14 (poly(ADP-ribose) polymerase family member 14)
- NPAS2 (neuronal PAS domain protein 2)
- ZBTB38 (zinc finger and BTB domain containing 38)
- HSP90AA1 (heat shock protein 90 alpha family class A member 1)
- EXT1 (exostosin glycosyltransferase 1)
- SMAD3 (SMAD family member 3)
- PDLIM5 (PDZ and LIM domain 5)
- SP100 (SP100 nuclear body protein)
- AHNAK (AHNAK nucleoprotein)
- HSP90AB1 (heat shock protein 90 alpha family class B member 1)
- COL5A3 (collagen type V alpha 3 chain)
- ASPH (aspartate beta-hydroxylase)
- KCNMA1 (potassium calcium-activated channel subfamily M alpha 1)
- ITPR1 (inositol 1,4,5-trisphosphate receptor type 1)
- EIF2AK2 (eukaryotic translation initiation factor 2 alpha kinase 2)
- NFATC2 (nuclear factor of activated T cells 2)
- JARID2 (jumonji and AT-rich interaction domain containing 2)
- FAM20C (FAM20C golgi associated secretory pathway kinase)
- HIVEP2 (HIVEP zinc finger 2)
- IFI44L (interferon induced protein 44 like)
- LOXL2 (lysyl oxidase like 2)
- COL4A1 (collagen type IV alpha 1 chain)
- SPTBN1 (spectrin beta, non-erythrocytic 1)
- COL5A1 (collagen type V alpha 1 chain)
- CEMIP (cell migration inducing hyaluronidase 1)
- HPCAL1 (hippocalcin like 1)
- FAT1 (FAT atypical cadherin 1)
- ETS1 (ETS proto-oncogene 1, transcription factor)
- DST (dystonin)
- MYH9 (myosin heavy chain 9)
- PPP1R15A (protein phosphatase 1 regulatory subunit 15A)
- PTPRG (protein tyrosine phosphatase receptor type G)
- HSPA8 (heat shock protein family A (Hsp70) member 8)
- AGAP1 (ArfGAP with GTPase domain, ankyrin repeat and PH domain 1)
- PLEKHA4 (pleckstrin homology domain containing A4)
- NRIP1 (nuclear receptor interacting protein 1)
- INHBA (inhibin subunit beta A)
- NAV1 (neuron navigator 1)
- LOC102724023 (glutamine amidotransferase class 1 domain containing 3B)
- MMP2 (matrix metallopeptidase 2)
- TIPARP (TCDD inducible poly(ADP-ribose) polymerase)
- RALY (RALY heterogeneous nuclear ribonucleoprotein)
- TWIST2 (twist family bHLH transcription factor 2)
- SLC4A7 (solute carrier family 4 member 7)
- SVIL (supervillin)
- IL1B (interleukin 1 beta)
- SLIT2 (slit guidance ligand 2)
- MTSS1 (MTSS I-BAR domain containing 1)
- LHFPL2 (LHFPL tetraspan subfamily member 2)
- MX1 (MX dynamin like GTPase 1)
- RUNX1 (RUNX family transcription factor 1)
- ECE1 (endothelin converting enzyme 1)
- DOCK5 (dedicator of cytokinesis 5)
- PLOD2 (procollagen-lysine,2-oxoglutarate 5-dioxygenase 2)
- KPNA4 (karyopherin subunit alpha 4)
- PITPNC1 (phosphatidylinositol transfer protein cytoplasmic 1)
- ACTN1 (actinin alpha 1)
- CD44 (CD44 molecule (IN blood group))
- ABL2 (ABL proto-oncogene 2, non-receptor tyrosine kinase)
- MAGI2 (membrane associated guanylate kinase, WW and PDZ domain containing 2)
- ZSWIM6 (zinc finger SWIM-type containing 6)
- TMEM178B (transmembrane protein 178B)
- PCBP3 (poly(rC) binding protein 3)
- LAMC1 (laminin subunit gamma 1)
- HERC4 (HECT and RLD domain containing E3 ubiquitin protein ligase 4)
- NFE2L2 (NFE2 like bZIP transcription factor 2)
- GOLGB1 (golgin B1)
- MCL1 (MCL1 apoptosis regulator, BCL2 family member)
- IFI44 (interferon induced protein 44)
- IGFBP3 (insulin like growth factor binding protein 3)
- FHIT (fragile histidine triad diadenosine triphosphatase)
- APLP2 (amyloid beta precursor like protein 2)
- TAF1 (TATA-box binding protein associated factor 1)
- ASAP1 (ArfGAP with SH3 domain, ankyrin repeat and PH domain 1)
- TBC1D8 (TBC1 domain family member 8)
- LRMDA (leucine rich melanocyte differentiation associated)
- AKAP12 (A-kinase anchoring protein 12)
- MACF1 (microtubule actin crosslinking factor 1)
- ANXA2 (annexin A2)
- SAMD9 (sterile alpha motif domain containing 9)
- GLIS3 (GLIS family zinc finger 3)
- ZBTB20 (zinc finger and BTB domain containing 20)
- THBS1 (thrombospondin 1)
- DIP2C (DIP2 acetate--CoA ligase C (putative))
- COL7A1 (collagen type VII alpha 1 chain)
- GPATCH2L (G-patch domain containing 2 like)
- INTS6 (integrator complex subunit 6)
- HMGA2 (high mobility group AT-hook 2)
- BBS9 (Bardet-Biedl syndrome 9)
- USP34 (ubiquitin specific peptidase 34)
- IL6ST (interleukin 6 cytokine family signal transducer)
- LPP (LIM domain containing preferred translocation partner in lipoma)
- FBN1 (fibrillin 1)
- MICAL2 (microtubule associated monooxygenase, calponin and LIM domain containing 2)
- PTPRE (protein tyrosine phosphatase receptor type E)
- DYNC1H1 (dynein cytoplasmic 1 heavy chain 1)
- IMMP2L (inner mitochondrial membrane peptidase subunit 2)
- VCL (vinculin)

Decreased expression (100):
VIM, GAPDH, NDRG1, FN1, FTL, HLA-B, COL1A2, TMSB10, COL1A1, PTMA, MT2A, GOLGA4, B2M, RPLP1, TGFBI, SERPINE1, GNAS, ZNF292, RPS8, ERO1A, RPL35A, TPT1, TIMP3, CENPF, PGK1,
TMEM158, IFI6, RTN4, HIF1A, RPS6, HSPA5, RPS21, WSB1, RPS19, ZMYND8, HSP90B1, SPARC, ZFP36L1, GARS1, IER3, RPL31, SMC4, KMT2E, PKM, FAM162A, RRBP1, HLA-C, LGALS1, RBPJ, RBM39,
CALD1, RPL37A, RPL11, TPM4, HM13, SEPTIN7, RPL28, TOP2A, RPLP2, RPL34, TUBB, KHDRBS1, ANLN, RPS16, RPS12, FKBP1A, PFN1, JMJD1C, PFKFB4, MON2, RPL23, SERF2, TFG, NUCKS1, HLA-A,
LCORL, RPL30, RPL36, MEF2A, TAX1BP1, HMGA1, RAB1A, P4HA2, RPS24, DIAPH3, RPS13, ANKRD12, SBF2, ESYT2, AP3B1, MKI67, SEC61G, PPIB, NOP58, USP3, CTNND1, RPL37, RPS29, PDPK1, TPX2
